LJP006 HEPG2 24H-withaferin-a-10
Homo sapiens, Enrichr library LINCS L1000 Chem Pert

Set type: genes differentially expressed after treatment with a drug or compound
Resource: https://clue.io/

Up-regulated or higher (53):
BASP1, SRGN, HSPH1, GNG11, ISG20, PPBP, MAGEA6, ARHGAP6, AQP3, MAGEA3, HSPA1A, NEFL, HSPB8, PLTP, CCN1, EYA1, AKAP12, ZBTB16, AIM2, NTRK2, DUSP2, S100A11, PTN, IFITM1, CALML4,
NCK2, CFD, SCPEP1, IGFBP5, GBP1, SCGB2A2, TPM1, SFN, GADD45B, BAG3, JPT1, TFF1, GSTM3, SERPINB5, PLAAT3, CLTB, CCL5, TNC, IL7R, APOD, IGFBP7, GULP1, IFI27, TLR4, RGS4,
CRABP1, ADAMTS1, BAMBI

Down-regulated or lower (34):
AGT, ALDH1A1, BTBD3, C5, CA12, CA2, CALR, CCL20, CCNC, CD52, CHI3L1, COPA, DCK, DHCR24, FBN2, FGB, FGG, GRB14, HP, LTF, MYH10, MYO1D, NRIP1, PTPRE, SC5D,
SGCB, SORL1, SPTSSA, ST6GAL1, TOP2A, UGCG, USO1, USP6NL, YME1L1
